Organism: Homo sapiens
Source: Harmonizome dataset LINCS L1000 CMAP Signatures of Differentially Expressed Genes for Small Molecules
Set type: small molecule perturbation
Association: gene-small molecule associations by differential expression of gene following small molecule perturbation
Measurement: gene expression by L1000 assay

Increased expression (34):
AURKA, BIRC5, C4BPA, CCNA2, CCNB2, CDC42EP3, CEMIP, CHEK2, CKS2, CSRP2, ENO1, EPHB3, FABP1, FZD7, IL7R, KIF14, KIF20A, KPNA2, LPAR1, LY75, MMP12, NEK2, PDGFD, PLK1, RPL39L,
RPS11, SELL, STAR, TFAP2C, TPM1, TUBB6, UBE2S, YKT6, ZNF589

Decreased expression (44):
- KRT19 (keratin 19)
- VCAN (versican)
- COASY (Coenzyme A synthase)
- AKR1C3 (aldo-keto reductase family 1 member C3)
- SLC24A3 (solute carrier family 24 member 3)
- SELENOP (selenoprotein P)
- PIK3R1 (phosphoinositide-3-kinase regulatory subunit 1)
- CEACAM6 (CEA cell adhesion molecule 6)
- MRPL19 (mitochondrial ribosomal protein L19)
- MET (MET proto-oncogene, receptor tyrosine kinase)
- PCBP2 (poly(rC) binding protein 2)
- ASS1 (argininosuccinate synthase 1)
- PHLDA1 (pleckstrin homology like domain family A member 1)
- TPR (translocated promoter region, nuclear basket protein)
- NRCAM (neuronal cell adhesion molecule)
- ADCY2 (adenylate cyclase 2)
- LOXL1 (lysyl oxidase like 1)
- BMP2 (bone morphogenetic protein 2)
- S100P (S100 calcium binding protein P)
- DBI (diazepam binding inhibitor, acyl-CoA binding protein)
- SLC16A7 (solute carrier family 16 member 7)
- IRS1 (insulin receptor substrate 1)
- STAB1 (stabilin 1)
- H1-2 (H1.2 linker histone, cluster member)
- ATP2B1 (ATPase plasma membrane Ca2+ transporting 1)
- PDP1 (pyruvate dehydrogenase phosphatase catalytic subunit 1)
- ATP1B1 (ATPase Na+/K+ transporting subunit beta 1)
- 1060P11.3
- TAGLN (transgelin)
- CTSH (cathepsin H)
- IFRD2 (interferon related developmental regulator 2)
- PLAAT4 (phospholipase A and acyltransferase 4)
- LGALS3BP (galectin 3 binding protein)
- HGF (hepatocyte growth factor)
- SIK1 (salt inducible kinase 1)
- MSMB (microseminoprotein beta)
- KRT8 (keratin 8)
- BCHE (butyrylcholinesterase)
- DICER1 (dicer 1, ribonuclease III)
- ASPN (asporin)
- STEAP1 (STEAP family member 1)
- ARHGAP29 (Rho GTPase activating protein 29)
- SOX9 (SRY-box transcription factor 9)
- GRB14 (growth factor receptor bound protein 14)

Gene list: BRD-K83963101_MLN-8054_HCC515_24_h_1.11_um
